CPC004 HA1E 6H-menadione-10.0
Homo sapiens, Enrichr library LINCS L1000 Chem Pert

Set type: genes differentially expressed after treatment with a drug or compound
Resource: https://clue.io/

Up-regulated or higher (164):
AASS, ABCA5, ABCA6, ACTG1, ADAMTS7, ADCYAP1, ADRA1A, AK2, AKAP8L, AKAP9, ALDH3A1, AMACR, AMDHD2, ANGPTL2, ANKMY1, ANKRA2, AP2S1, APEH, APMAP, APOE, AQP1, ARG2, ARHGAP33, ARHGAP35, ARID3B,
ARL6IP1, ARPC2, ATG12, ATP5F1D, ATP5MJ, ATXN7L1, AURKA, B4GALT4, BAP1, BATF, BAZ2A, BEX4, BNC2, BSPRY, BTBD3, CA4, CALU, CCDC25, CCL25, CCND3, CCR9, CD4, CD44, CDC14B, CDKN1C,
CEP104, CFH, CHMP6, CLIP1, CMAS, COPZ2, CTF1, CTNNAL1, CYLD, CYP46A1, DERA, DICER1, DLGAP2, DPF2, DPM2, DSG2, DTNB, EED, EFCAB11, ELAC2, EMC7, EN1, ENDOU, ENPP1, EPAS1,
EPHA3, EPS8, ESR1, FAM234B, FBXL12, FKBP1A, FN1, FNBP1, FOXC2, GALNS, GFAP, GPC4, GPR107, GPR22, GTF2E2, GUCA1A, GYS1, HADHA, HDAC6, HEMK1, HLA-DRA, HNF4G, HSP90B1, HSPH1, ICAM1,
IGHM, IL13RA1, IL16, IPO7, ITGB3, ITM2B, ITPK1, JPT2, KCNK5, KIF18B, KIF5C, KLC2, KLHL21, KPNB1, LAP3, LHX1, LMO4, LOC644450, LOX, MAB21L1, MAP4K5, MELK, MRPL24, MYOZ2, NABP1,
NAP1L1, NMT1, NOP16, NPBWR2, NPR2, NR2F6, NR3C1, NREP, NRF1, OGFOD3, PAGR1, PHGDH, PKP3, PLCB3, PMP22, PMPCA, PNLIPRP2, PTK2B, PTPRF, RARB, REG1CP, SMYD3, ST3GAL6, TAF4, TAPBPL,
TCP10L3, TLL2, TMEM97, TRIM13, UBE2C, UBQLN2, UTP14A, UTP25, WASHC3, ZNF365, ZNF586, ZNF787, ZNF91, ZNHIT3

Down-regulated or lower (58):
ACKR1, ADAM22, ADM, ADSS2, ALDH3B1, ALOX5, ANK3, AP3D1, APOOL, ASS1, ATF7IP, ATP8A1, BBIP1, BLMH, BLNK, BLOC1S1, C1QL1, CABP1, CAPN1, CCDC88A, CDC14A, CDK10, CFLAR, CHRNE, CTAG2,
DBP, DKK3, DKK4, DOCK6, EGOT, EIF3M, ELP5, EPAS1, EPS8L2, ERG28, EVA1B, EXT2, FEV, FRZB, H2AC16, H2BC8, HESX1, KDSR, LARP1, MIR9-1HG, NOS2, NOTCH2, NRIP1, NUP133, OR10J1,
RAB5A, RNPS1, RPP38, STX4, TNFRSF21, TXNL4B, WDR83OS, XBP1
